# PARK2 KD human GSE50864 sample 1797

Organism: Homo sapiens
Source: Enrichr library Gene Perturbations from GEO
Set type: genes differentially expressed after knockdown, knockout, mutation or overexpression of the named gene
Resource: http://www.ncbi.nlm.nih.gov/geo/

Up-regulated or higher (258):
SLC16A4, TYRP1, RPS6KA2, PCYOX1, KIAA0930, DNM3, ACO1, LIMS1, DHFR, AFP, LUM, ITGB3, MLEC, ARHGEF6, GPM6B, PRMT3, HSD17B4, ENTREP2, PDLIM3, EHHADH, DBN1, ANKRD1, KYAT3, USP46, ANXA2P3,
C5, IL11, BICD2, JAG1, ACTG2, CCL2, NXT2, CLCC1, RPE65, SERPINA3, ZBTB20, CETN2, TRAK2, CBX5, TTC3, ARB2A, BFSP1, PDE1C, AKT3, WNT2B, PRKDC, TRIM2, SNHG14, VCAN, TMEFF1,
GCAT, PBX1, S100B, PAQR3, SERINC5, GABBR2, ATP13A3, RBM3, GFPT2, MAMLD1, RECQL, KLHL23, SMC2, OLFML2A, CGB5, GTF2F2, DCLK1, TSPAN2, ZNF423, MYLK, SPARCL1, BCL11A, UNC119B, PTPRZ1, RPL23,
ASCC3, GUCY1B1, CCNE2, DMXL1, ALDH5A1, PPIP5K2, MAGT1, FERMT2, LIMCH1, PPP1CB, MTMR2, NACC2, FTH1, FAM171A1, LPL, POLA1, GET1, NCKAP1, LPAR4, NRAS, GLS, TAGLN, HMGB3P1, UROS, ACOX3,
KRT10, CALD1, THBS3, DYNC1H1, TPM1, SPC25, HOPX, ZEB2, OXCT1, ANXA2P1, RAI14, AGL, FAP, EDIL3, ANGPT2, HIPK2, SVIL, SPHAR, S100A3, CPNE3, LIF, RPLP0P6, PEA15, PDZD8, MYOF,
CBR4, FAM20B, TMSB15A, TLN2, UBL3, NAP1L3, TGFB1I1, CSDE1, COL6A3, MEGF8, LEFTY2, RHOQ, FABP7, CRYAB, EDNRB, ACTL6A, PODXL, ARHGEF9, PSD3, TGFB3, PFAS, TPST2, ITGAV, NDP, CERS6,
MMP7, CHI3L2, GJA1, FOS, BLMH, SLC26A2, DKFZP564C152, COL5A1, PHKB, CDH13, DPY19L4, AGO2, LOC103344931, ACADSB, RPGRIP1L, GNPTAB, CPS1, RRP15, ADAM9, LINC01963, POLD2, LOC100507620, STON1, CITED1, GINS1,
CD302, SLC9A7, DNAJB6, RAB13, KRT19, FKTN, ANKRD46, KCTD12, CNN1, LPP, LSR, PROS1, PGAP1, TRDMT1, IPO5, DUT, PEX10, SEPTIN11, NME5, NPTX1, SETMAR, CTNND2, ITGAE, SYNPO, H2AZ2,
LRRC23, S100A2, DLEU1, EIF1AY, PTHLH, LRP8, STK39, ATP11B, THBS2, FAT2, GCSHP5, ANAPC15, ANXA2P2, PLEKHB2, SCRG1, SORL1, EFHD1, ATXN1, SLC38A3, RP2, WSB2, MCM6, SACS, RHOBTB1, PIK3C2A,
ASB1, CLCN3, HNRNPA0, FARP1, TUBB2B, ACKR3, RBL1, NRIP1, FBN1, DLEU2, FSTL3, HDLBP, AP1S2, TMEM8B, AHCY, REEP1, CREB3L2, PLP1, GFAP, AHNAK2, IGSF3, LOC642817, RLIM, APOOL, LRBA,
LRRC15, MBOAT2, SERPINA5, PLN, LGR5, ABCC4, AHNAK, FAM168B

Down-regulated or lower (342):
HLA-B, H2AC7, HLA-C, RASA2, SLPI, PFKFB3, CXCL11, CBR3, MX1, IFITM1, KDM3A, ZNF137P, SCG2, STBD1, ID2, RALGDS, RRN3P2, IL15, MXI1, P4HA2, LGALS9, ATF4, OASL, CRYBB2, GLI3,
BST2, CP, MLLT3, PLGLA, PDGFRL, BTG1, FLRT1, SLC3A2, COL17A1, GCH1, RASGRP3, H2BC7, IFNGR1, SYNGR3, BTN3A3, SREBF1, AMPH, IL7, IGFBP5, NPIPA1, NUPR1, TREX1, BTC, LY6E, PSME2,
SPRY1, MDK, N4BP1, CCL5, MAPK7, PSMB8, TRIM5, DKK1, CLDN4, FNBP4, DIO2, HRH1, NT5E, IFI27, NMI, ANK3, C1R, XAF1, BDNF, H2BC21, H2BC5, PLSCR1, CHKB-CPT1B, STC2, FOXF1,
STK10, TNFAIP6, STC1, CXCL10, SCN3A, PAPSS2, CA9, GADD45A, HCP5, H2BC4, RASSF1, LIFR, ZNF211, ISG15, CTSS, THEMIS2, VSNL1, IFI30, H3C10, HLA-G, CD180, IFITM3, MYD88, FGF13, DDIT3,
PDK1, DUSP6, RIPOR2, SCO2, SCYL3, VAMP8, NKX2-2, COL13A1, IER3, ZNF274, H2AC18, CFHR1, FLT3LG, SP100, RSAD2, VEGFA, GMPR, PTGFR, SLC7A5, H2BC10, ZNF165, ID2B, KCNN4, EPHA4, LMO2,
IFNB1, FUCA1, TGFBR2, IRF9, HLA-A, HLA-F, PRKD2, ACVR2A, RGS7, COL21A1, INSIG2, CEL, TNFSF10, MAB21L1, CYP26A1, IFIT5, H1-2, SYT1, GLRX, LNPEP, AK4, TDRD7, MCAM, C1S, TGFBR3,
HLA-E, ADGRE1, BCL2L2, PTEN, FGF2, MYDGF, CROCCP2, BMAL1, CD46, RNF19B, IFIT3, ADGRE5, UBA7, PDLIM1, ADAR, LRRC17, ADGRG2, CD70, JADE2, TMOD1, TRIM21, PLOD1, SLC2A1, TAP2, TRAF5,
PGAP4, BNIP3, FAS, PSMB9, PLPP3, PRCP, SLC25A36, CORO2A, MAP3K5, TXNIP, RBCK1, OAS1, PLAUR, COLGALT2, TGFA, BLCAP, CHSY1, ADRB2, NDRG1, H2BC12, H2AC6, DGKG, SLC16A3, SERPINE2, TBC1D3H,
CCND3, CHN2, SP110, PTPRB, IGFBP6, VEGFC, CSTA, PKD1P1, CKMT1A, NEAT1, MAP7, IFIT1, LOX, TRIL, WSCD1, TLE1, SLITRK5, MMP13, CEACAM1, EIF2AK2, C2orf72, CCR1, BTN2A1, GPRC5A, MTUS1,
NR1D1, STAT1, BTN2A2, P4HA1, BMP4, RORA, TPBG, NUP58, LGALS3BP, ATAD2B, PPFIA4, PFKP, FAM13A, TRIM26, CFB, ATP10A, AKR1B10, IRF1, SERPINI1, SAMHD1, SLC2A3, RGS2, MT3, GATA6, UBE2L6,
MGLL, GBP1, GSAP, TLR3, CFH, IGFBP4, TAP1, GTF2E1, DUSP10, CMTR1, PLOD2, ENO2, WARS1, BTN3A1, IFITM2, LOC399491, OAS2, IDO1, DHRS2, DUSP4, H2AC11, SLC6A8, NFIL3, PSME1, IFI16,
PRRX1, H2BC12L, NECTIN2, CH25H, ISG20, GATA3, TRANK1, SPRY2, ENPP2, IGFBP3, JMJD6, ITGA2, MICA, MX2, APOL1, SPINK1, LOC100509911, NPY1R, CDKN1A, TBC1D8, OGFR, SORBS2, IFI44, TRIM14, EVI2B,
TRIB2, SGSH, CPEB3, PRKD1, IFI44L, IFI35, PRRG4, PRSS12, SP140L, GBP2, GABRE, TMEM158, BTN3A2, DOK5, ETS2, H4C15, H2BC6, TRIM22, SOSTDC1, MMP12, IGFBP2, CYP2J2, TRIM38, CASP1, IFIH1,
DDIT4, THSD7A, MME, PPP1R15A, PPP1R3C, H1-0, PLAAT4, PRKCD, CTSL, RHBDD3, ADM, ADGRL3, IRF2, IFI6, RND3, NPIPB5, HK2

Study: GSE50864
